# CPC005 A549 6H-budesonide-10.0

Organism: Homo sapiens
Source: Enrichr library LINCS L1000 Chem Pert
Set type: genes differentially expressed after treatment with a drug or compound
Resource: https://clue.io/

Up-regulated or higher (46):
- ABHD2 (abhydrolase domain containing 2, acylglycerol lipase)
- ADAP1 (ArfGAP with dual PH domains 1)
- ADH5 (alcohol dehydrogenase 5 (class III), chi polypeptide)
- AP1M2 (adaptor related protein complex 1 subunit mu 2)
- ARFIP1 (ARF interacting protein 1)
- ARID5B (AT-rich interaction domain 5B)
- ATG9A (autophagy related 9A)
- ATP8A1 (ATPase phospholipid transporting 8A1)
- AURKA (aurora kinase A)
- AVEN (apoptosis and caspase activation inhibitor)
- BTBD2 (BTB domain containing 2)
- CACNB1 (calcium voltage-gated channel auxiliary subunit beta 1)
- CAPZA2 (capping actin protein of muscle Z-line subunit alpha 2)
- CCDC144A (coiled-coil domain containing 144A)
- CCHCR1 (coiled-coil alpha-helical rod protein 1)
- CD163 (CD163 molecule)
- CDC40 (cell division cycle 40)
- COPZ2 (coat protein complex I subunit zeta 2)
- CREB3L1 (cAMP responsive element binding protein 3 like 1)
- CSF2RA (colony stimulating factor 2 receptor subunit alpha)
- CTSE (cathepsin E)
- DNAI2 (dynein axonemal intermediate chain 2)
- DPT (dermatopontin)
- DSN1 (DSN1 component of MIS12 kinetochore complex)
- EDA2R (ectodysplasin A2 receptor)
- GLP2R (glucagon like peptide 2 receptor)
- HNRNPH2 (heterogeneous nuclear ribonucleoprotein H2)
- IL16 (interleukin 16)
- LAP3 (leucine aminopeptidase 3)
- LGI1 (leucine rich glioma inactivated 1)
- NPEPL1 (aminopeptidase like 1)
- PHC1 (polyhomeotic homolog 1)
- PKLR (pyruvate kinase L/R)
- PLS1 (plastin 1)
- PLXNB2 (plexin B2)
- REEP4 (receptor accessory protein 4)
- RENBP (renin binding protein)
- RGS5 (regulator of G protein signaling 5)
- RNH1 (ribonuclease/angiogenin inhibitor 1)
- SLC5A6 (solute carrier family 5 member 6)
- SMYD3 (SET and MYND domain containing 3)
- TRIM13 (tripartite motif containing 13)
- WNT7A (Wnt family member 7A)
- WSB2 (WD repeat and SOCS box containing 2)
- YJU2 (YJU2 splicing factor homolog)
- ZNF586 (zinc finger protein 586)

Down-regulated or lower (61):
- ZNF821 (zinc finger protein 821)
- MEST (mesoderm specific transcript)
- ZNF783 (zinc finger protein 783)
- QPCT (glutaminyl-peptide cyclotransferase)
- AGPAT4 (1-acylglycerol-3-phosphate O-acyltransferase 4)
- MTHFD2 (methylenetetrahydrofolate dehydrogenase (NADP+ dependent) 2, methenyltetrahydrofolate cyclohydrolase)
- AGRN (agrin)
- JPT2 (Jupiter microtubule associated homolog 2)
- RAC2 (Rac family small GTPase 2)
- AKT1 (AKT serine/threonine kinase 1)
- FZD7 (frizzled class receptor 7)
- CALCRL (calcitonin receptor like receptor)
- ITGB3BP (integrin subunit beta 3 binding protein)
- XBP1 (X-box binding protein 1)
- AP3S2 (adaptor related protein complex 3 subunit sigma 2)
- ETAA1 (ETAA1 activator of ATR kinase)
- SH3BP5 (SH3 domain binding protein 5)
- ZNHIT3 (zinc finger HIT-type containing 3)
- ARHGAP35 (Rho GTPase activating protein 35)
- GYS1 (glycogen synthase 1)
- ECEL1 (endothelin converting enzyme like 1)
- NOLC1 (nucleolar and coiled-body phosphoprotein 1)
- DCAF11 (DDB1 and CUL4 associated factor 11)
- KDM3A (lysine demethylase 3A)
- BTBD7 (BTB domain containing 7)
- BMP7 (bone morphogenetic protein 7)
- FDFT1 (farnesyl-diphosphate farnesyltransferase 1)
- NRIP3 (nuclear receptor interacting protein 3)
- PYY (peptide YY)
- PRPF18 (pre-mRNA processing factor 18)
- ANKRA2 (ankyrin repeat family A member 2)
- ATP6V1C1 (ATPase H+ transporting V1 subunit C1)
- CARMIL1 (capping protein regulator and myosin 1 linker 1)
- AKR1B1 (aldo-keto reductase family 1 member B)
- COX7A2 (cytochrome c oxidase subunit 7A2)
- XPNPEP2 (X-prolyl aminopeptidase 2)
- BHLHE40 (basic helix-loop-helix family member e40)
- IPO9 (importin 9)
- H2BC8 (H2B clustered histone 8)
- ZNF787 (zinc finger protein 787)
- UGCG (UDP-glucose ceramide glucosyltransferase)
- ZNF512B (zinc finger protein 512B)
- GRM1 (glutamate metabotropic receptor 1)
- CTNNAL1 (catenin alpha like 1)
- PTK2B (protein tyrosine kinase 2 beta)
- ESYT1 (extended synaptotagmin 1)
- KCNJ12 (potassium inwardly rectifying channel subfamily J member 12)
- ZNHIT2 (zinc finger HIT-type containing 2)
- CDK10 (cyclin dependent kinase 10)
- ZNHIT6 (zinc finger HIT-type containing 6)
- ZNF79 (zinc finger protein 79)
- NPR2 (natriuretic peptide receptor 2)
- GOLGA2 (golgin A2)
- C6orf62 (chromosome 6 open reading frame 62)
- ALDH3A2 (aldehyde dehydrogenase 3 family member A2)
- NRIP2 (nuclear receptor interacting protein 2)
- AGTR1 (angiotensin II receptor type 1)
- AGPAT3 (1-acylglycerol-3-phosphate O-acyltransferase 3)
- PROS1 (protein S)
- CCHCR1 (coiled-coil alpha-helical rod protein 1)
- CDKN2D (cyclin dependent kinase inhibitor 2D)
